# Cold-Sensitive Cold-Insensitive Pre-Optic Area GSE136396 1

Organism: Mus musculus
Source: Enrichr library RNAseq Automatic GEO Signatures Mouse
Set type: genes differentially expressed between conditions of a GEO RNA-seq study

Up-regulated or higher (250):
3110009M11Rik, 4930447C04Rik, A930017M01Rik, AC139131.1, Adcy7, Adcyap1, Ago3, Ahcy, Alms1, Apol7b, Apold1, Arg1, Arhgap6, Armcx2, Asb4, Atf2, B020004C17Rik, BC023829, Bdnf, Bpnt1, Brd10, C1galt1c1, Cacna2d1, Cacna2d2, Cacnb4,
Camta1, Carf, Casp3, Ccnc, Cd274, Cd34, Cd40, Cdr1, Cep162, Cfap47, Chmp1b2, Cldn12, Cmas, Cnga3, Crhbp, Csgalnact2, Csnk2a1, Cul4b, Cul5, Cxcl1, Cxcl14, Cyp2j13, Dcaf12l1, Ddit3, Dgkk,
Dhx9, Dis3, Dlg2, Dlk1, Dnajc24, Dnase2a, Dram2, Drc8, Dsc2, Dzip1, Eftud2, Egr1, Elf4, Epcam, Evc, Exoc1, Fam169a, Fam241b, Fbxl5, Fermt1, Fmn1, Fnbp1l, Fsip2, Gabre, Gdap1,
Gimap6, Gla, GM10040, Gm10163, Gm10509, GM10717, GM10718, GM10719, GM10721, Gm10787, GM10800, GM10801, GM11168, GM11518, Gm12194, Gm14305, Gm14443, Gm2058, Gm21032, GM21738, Gm28635, Gm4202, Gm44821, Gm45194, Gm4631,
Gm6457, Gm9762, Gprasp1, Gprasp2, Grip2, Hecw2, Hnrnpa3, Hook1, Hspa13, Hspa4l, Hspa5, Hyls1, Ica1l, Ikbip, Immt, Impact, Ireb2, Itga3, Kcna2, Kcnb2, Kcnq5, Kctd20, Keap1, Kpna2, Lhx1,
Lhx5, Lingo2, Lmo2, Lrba, Lrrcc1, Lrrfip2, Lyar, M6pr, Magt1, Mal, Mapk10, Mapk6, Ebf3, Marchf7, Mllt11, Mobp, Msantd4, mt-Atp8, Mtmr6, Naf1, Nhlh2, Nms, Nrn1, Ogfrl1, Onecut2,
Or51ab3, Pcsk1, Pcsk2, Pex3, Pfkp, Pgm2, Pgm2l1, Pgr15l, Phactr2, Phip, Plagl1, Plcl1, Plp1, Pmaip1, Pnma8c, Polr2b, Polr2m, Prmt2, Psd2, Ptbp3, Ptchd1, Pyroxd1, Rab27b, Rab3b, Radx,
Ralb, Ralgapa2, Ralyl, Rars2, Rasal2, Rasgrp1, Rdh11, Rftn1, Rit2, Rps6-ps4, Rps6ka6, Rrm2b, S100pbp, Samd3, Sanbr, Sars1, Scn9a, Sgtb, Sh3bgrl2, Shb, Shtn1, Simc1, Sin3a, Slc10a2, Slc17a6,
Slc25a14, Slf1, Slf2, Snap25, Snx16, Spata7, Spock3, Ssbp3, Tab3, Tacr1, Tafa2, Tbp, Tcea1-ps1, Tceal1, Tekt3, Tgoln1, Tha1, Tmem163, Tmem33, Tmem41b, Tram1, Trf, Trh, Trmt5, Ttc39b,
Uba52rt, Ube2q2, Ubxn2a, Ucp2, Uevld, Zc2hc1b, Zfhx3, Zfp185, Zfp248, Zfp292, Zfp385b, Zfp52, Zfp57, Zfp612, Zfp639, Zfp644, Zfp92, Zfp941, Zfp953, Zfp966, Zfp975, Zfp995, Zic1, Zic5, Zmat1

Down-regulated or lower (250):
2410002F23Rik Abhd2 Abhd6 Acan Adamts1 Adgrb3 Adgrl2 Aff3 Akap13 Ammecr1 Ankrd28 Ankrd50 Apoe Ar Arhgap36 Arid5b Arpc5 Ascl1 Asic2 Asrgl1 Atp2b4 Atp8a1 Atxn1 Avp Bcan
Bcas1 Brinp3 C77370 Cacng3 Cacng4 Cadps2 Calb1 Camk4 Camkv Cav1 Ccdc88c Ccn1 Cd44 Cdk5rap2 Chml Chst2 Clic4 Cnnm2 Col25a1 Col6a1 Cracdl Crim1 Cry2 Csmd1 Cspg4
Cx3cl1 Cyria Cyth2 Dlgap1 Dock1 Dpysl3 Dstn Ednrb Elfn2 Emp1 Enc1 Entpd7 Epn2 Erbb4 Ets2 Fam174b Fat1 Fat4 Fbf1 Fosb Fosl2 Fry Fstl4 Gal Galnt2
Gas7 Gdap1l1 Ghr Gm8355 Gpc1 Gpc4 Gpc5 Gpm6b Gpr17 Gpx3 Grin2a Gsdme H1f2 H2bc4 Hip1r Hipk2 Hpcal4 Hrh1 Htr2b Igfbp3 Igsf3 Inhba Itgav Itgb8 Itpr2
Itprid2 Jarid2 Kank1 Kcnab1 Kcnf1 Kctd12 Kif17 Klf13 Lgi1 Lhfpl3 Lifr Limch1 Lmo7 Lonrf3 Lrfn2 Lrp1 Lrrk2 Lrrtm1 Luzp2 Macrod2 Map4k4 Marchf4 Mertk Met Mmp16
Mtss2 Myo10 N4bp2 Nav2 Ncan Necab1 Nedd9 Nefl Nefm Nell2 Nfib Nos1 Npas4 Nppa Nptx2 Nr1d1 Nr2f2 Nr4a1 Nrgn Ntn1 Olig2 Otp Oxt Parm1 Pbx1
Pcdh10 Pcdhgc3 Pcsk1n Pde1a Pde1c Pde3a Pde4b Pdgfra Pdlim5 Pdzd2 Peli2 Phldb1 Phrf1 Pik3r1 Plce1 Plec Plk2 Pllp Plpp3 Pmepa1 Pnoc Pou3f3 Ppfibp1 Ppp1r17 Ppp3ca
Prex1 Prok2 Prox1 Ptger4 Ptn Ptpra Ptpro Ptprz1 Pttg1ip Tns1 Qki Rab11fip3 Rab31 Rab3a Rap1gap Rasd1 Rasgef1b Rassf8 Rgs2 Rgs4 Rnf144a Rplp1 Rprml Rwdd4a Ryr2
Sash1 Scrg1 Sema3d Sema6a Serinc5 Serpine2 Sh3bp4 Shank2 Gda Slc25a23 Slc32a1 Slc35f1 Slc8a2 Sox10 Sox2 Sox4 Sox6 Sox8 Sst St8sia2 Sulf1 Sulf2 Susd5 Sv2c Syne2
Syngap1 Syt10 Tagln3 Tcf4 Tgfa Tgfb2 Thy1 Timp3 Tjp2 Tmed3 Tmem132b Tmem215 Tnr Trib1 Tspoap1 Tubb2b Ube2ql1 Unc80 Vcan Vegfa Vim Vxn Wfs1 Ypel2 Zdhhc14

Study: GSE136396
